Irinotecan (SN-38) GSE19638 mcf7:145
Homo sapiens, Enrichr library MCF7 Perturbations from GEO

Study: GSE19638
Set type: genes differentially expressed in MCF7 cells after a perturbation
Resource: http://www.ncbi.nlm.nih.gov/geo/

Up-regulated or higher (229):
SETP4, ITM2B, SERTAD1, ATP5F1E, SNHG16, ARPC3, ATP5MJ, RPS9, RAB1B, NDUFB11, RPL27, NME1, RPS27L, BLOC1S2, UBQLN2, MARCKSL1, NDUFS6, RND3, RPL22, FIS1, EEF1A2, RHBDD2, NDUFB5, SMG8, AMZ2,
LY6E, RPL36, RPL15, TPI1, WDR82, IMP3, SDCBP, FBXO22, COXFA4, LGALS1, OAT, PMAIP1, POLR2K, TAX1BP3, MRPS24, P4HB, SAT1, TM2D3, SFN, TIGAR, SERPINB5, MRPL49, PTMA, MT-ATP6, RPN1,
GPR87, PPIF, PFDN5, TMEM258, SPINT2, CUTA, FXYD3, LRATD2, DYNLT3, CCNG1, BTG2, TOMM7, EI24, PLP2, DKK1, ATP6AP2, MT-CO2, PPIB, PABPC3, GABARAPL2, COX7B, SLC25A6, RPS13, RPL11, NDUFB9,
AEN, UQCRB, TUBB2A, MAFB, MIMS2, PCNA, ANKRA2, SELENOS, MKNK2, SOD1, LAPTM4B, ERH, SAC3D1, NFKBIA, GFUS, FAM220A, ASNSD1, DBI, STOM, B2M, CD81, PGAM1, DCXR, TMA7, TIMP1,
DDB2, PPM1D, COX5B, TAF7, MRPL32, RPL29, TMSB10, ISCU, RPS26, IRF2BPL, YBX1, CFL1, POLR2L, LOXL1, ALDOA, PGRMC1, SSR4, CD63, S100A11, AP2M1, BSG, ZFAS1, PHLDA3, BRD2, ATP5PF,
C14orf119, CRELD2, SCRIB, ATP5ME, FDXR, MT-CO1, UQCRQ, C12orf57, OST4, FTL, NME1-NME2, PSME2, EEF2, RPL36A, TARBP1, DAD1, SDC4, AP1S1, COX7A2, PSAP, PFN1, GTF3C6, TMED2, RNASEK, GADD45A,
MIF, MT-ND3, MRPL33, PEBP1, HSBP1, CDIPT, CDC20, XPC, NDUFS5, SRP14, MT-ND2, RPN2, DDOST, PRDX4, CALM1, SNRPD2, NICOL1, IER2, TP53INP1, FAU, SESN1, MT-ND4, TRIAP1, CAPNS1, KRT81,
IER5, IER3, ATP6AP1, NINJ1, TMED9, NDUFA1, RAP2B, ATP6V0C, PTMAP5, POLE3, RPS14P3, G6PD, CDKN1A, SNHG19, MDH2, NXF1, DCAF6, PARK7, PKM, H1-0, RXYLT1, NEDD8, UBL5, H2BC12, RPS8,
LINC01003, BLCAP, ZKSCAN1, RBM4, LOC100129361, UQCRH, TOB1, CMBL, BAX, EIF5, BCAP31, EEF1D, DYNLL1, TMBIM6, TFF3, MLF2, ZNF468, H2AC19, NDUFA13, PRDX5, TMEM14A, MAGED1, ID3, NHP2, GDF15,
NDUFC1, FEN1, ATP5MK, TXN

Down-regulated or lower (371):
PDS5A, SPC25, TPT1, NBPF15, PPP1CC, RPF2, SRP54, NET1, FTSJ3, UCK2, TUBB, XRCC5, RTRAF, TPX2, TXNRD1, EIF3CL, FNBP1L, PRR11, AZIN1, PSMA1, GTF2H2, CCT4, RFC3, NOP58, GPRC5A,
RAB31, ZFP36L2, XBP1, DDX39A, KARS1, ACKR3, EIF4H, DNAJA3, MAEA, ETF1, NPM1, STAG2, DNMT1, HMMR, TSPAN13, MTX2, CENPA, YWHAG, SCAF8, EMG1, MLH1, USP32, DAP3, TOP1, MRPL3,
ID1, MIR21, CDC123, TRIM37, AMIGO2, SYTL5, BTBD1, CACYBP, ANP32B, EMC2, NBPF9, RTN4, SRSF3, HNRNPA1, SLC35A1, CCNA2, NHERF1, RARS1, CXXC5, ADSL, STK24, PMPCB, TMEM150C, ELF1, MRPS35,
EZH2, CHCHD3, MCM6, HIF1A, MCM7, SLC7A5, GINS1, ABCE1, TBCA, DKC1, OLA1, DYNC1I2, SH3BP5, ACTR3, RAB10, TARS1, MRPL47, MTIF2, NAE1, UTP18, BOD1, IARS1, ACTR10, HMGB2, WWP1,
RPS6KB1, BRIP1, GDI2, TRA2B, MOB4, SNRPA1, CALM2, RAD51AP1, SACK1D, MSH2, TATDN1, KPNA2, RAB1A, NCKAP1, TOPBP1, RFC4, COP1, GRHL2, TFF1, RACGAP1, TMEM64, MCM3, DNAJC1, MRPL22, CAND1,
NCOA3, PTP4A2, TCERG1, SMAP1, PPP3CA, IRS1, NSMCE2, ORC3, HNRNPDL, NBPF14, NUSAP1, APEX1, NARS1, HNRNPK, UBC, COPS3, LSM14A, RDX, ACTG1, UBQLN1, PDCD10, LARP1, COPB1, NAA20, DHX15,
NUP107, RAB6A, PITPNB, RRM2, CTCF, PUS7, VRK1, RPL41, NT5C2, CUL3, EIF3H, DSP, SLC3A2, MREG, UBE2E3, TMEM138, SERBP1, PLEKHF2, TTK, MTHFD1, GMPS, DCPH1, ZC3H14, DNAJA1, CDV3,
BUB3, ZWINT, MICU2, PMEPA1, TOP2B, NCAPG2, BZW2, CCNB1, UHRF1, TRIP13, SRSF1, AFG3L2, INTS8, NUP35, NRIP1, XPO1, PRC1, NDC80, NBPF11, PUF60, MARS1, BASP1, PSMG1, GNPNAT1, SRSF2,
SLC38A1, EEF1A1, MRPS6, RPS17, UGDH, UBL3, TJP1, NMD3, RPL23A, MRPL1, UBE2C, PSMD12, UBA2, UBE2T, AHSA1, TUBA1C, HENMT1, ASAP2, GNAI3, GTF2IP1, COPS5, CSNK1A1, KRT80, INTS13, GPBP1,
SEMA3C, MORF4L1, HLTF, RHPN2, NONO, EMP2, PAN3, CDKN1B, CBX1, SPIN1, PTGES3, STIP1, RPS18, MRFAP1, HNRNPF, MAPK6, NR2F2, UBE2K, TPD52L1, ATAD2, KRT18, DDX1, DPM1, MELK, SMC4,
KIF5B, XPOT, AREG, ATIC, ASNS, PBK, EIF3E, PCMT1, YWHAZ, ADIPOR2, LUZP6, NUP85, KTN1, PRIM1, MYO5C, PSMG2, LMBR1, ARF4, ANLN, ITPRID2, PSMD6, ARL8B, SNRPD1, ESRP1, PREX1,
MLPH, SHLD2, STAU1, TMPO, EPS8, HSPB1, GOLPH3, RAD51C, PSMC1, AARS1, RHOBTB3, CEBPB, PSMC2, EXOSC8, ATF4, CCDC6, PSMA6, CDKN3, AURKA, ZWILCH, SACK1B, PSMD14, PRMT6, PSMC6, LPCAT1,
EIF2S2, CKS2, ZNF706, ZNF410, VAV2, HSPA8, HNRNPAB, SLC38A2, SYNCRIP, DEK, DHX40, MRPL14, HNRNPD, PTRH2, CPSF3, RAD23B, UBE2E1, RAB5A, RUMY4, MAD2L1, CSE1L, ERRFI1, CLTC, SYTL2, CORO1C,
SLC6A14, GGCT, HSPH1, LINC00623, ENOPH1, EEIG2, CETN3, VMP1, RBBP7, HK1, MRPL15, CCT2, USP10, EEF1A1P9, TIMM23, RAP1B, SF3B1, ZCCHC8, POLR2B, EIF2A, POP5, RMND1, SDC3, TRIM33, PTPRK,
GATA3, H2AZ1, HAT1, KIF20A, NOL11, SNRPB, CTBP2, GARS1, RAN, DDX5, RBBP8, DROSHA, DARS1, MTHFD2, RBMX, NRCAM, CCT5, SRP19, UBE2G1, PAPOLA, DLGAP5
